Signature: INSULIN
Organism: Rattus norvegicus
Source: PTMsigDB
Category: sites that change under a treatment, curated by PhosphoSitePlus

Proteins with sites that go up (23):
- Prkcz (protein kinase C, zeta): T410 up; PMID 12529177, 11141077, 16829026
- Nos3 (nitric oxide synthase 3): S1176 up; PMID 15772123, 18223294
- D3ZH75: T247 up
- Mtor (mechanistic target of rapamycin kinase): S2448 up; PMID 15001544, 11884412, 15827064, 15292249
- Cav2 (caveolin 2): Y19 up; PMID 19427337, 19778377
- P15127: Y1186 up; Y1190 up; Y1191 up; Y1000 up
- Gsk3a (glycogen synthase kinase 3 alpha): S21 up; PMID 15134438, 11809761, 16118249, 12133000, 16600022, 16574795 and 7 more
- Mapk1 (mitogen activated protein kinase 1): T183 up; Y185 up; PMID 12510059, 15713122, 16354680, 17579213, 17130464, 10858440 and 8 more
- Rps6 (ribosomal protein S6): S235 up; S236 up; PMID 15774499, 12133000, 15827064, 19209957
- Akt2 (AKT serine/threonine kinase 2): S474 up; T309 up; PMID 17003331, 16565309
- Gsk3b (glycogen synthase kinase 3 beta): S9 up; PMID 15134438, 11809761, 16118249, 17570255, 12133000, 15741240 and 11 more
- XP_001074155: T651 up
- Eif4ebp1 (eukaryotic translation initiation factor 4E binding protein 1): T45 up; T36 up; S111 up; S64 up; T69 up; PMID 12912989, 14507920, 9806882, 9092573, 15827064, 15292249 and 4 more
- Jun (Jun proto-oncogene, AP-1 transcription factor subunit): S63 up; PMID 12510059, 15713122, 17003331
- Foxo1 (forkhead box O1): T24 up; PMID 14710188, 19209957
- Irs1 (insulin receptor substrate 1): S632 up; S635 up; Y608 up; Y895 up; S307 up; S612 up; Y1222 up; Y939 up; Y1172 up; S357 up; PMID 15632182, 16354680, 19169352, 7504175, 12220227, 7588273 and 11 more
- Mapk3 (mitogen activated protein kinase 3): T203 up; Y205 up; PMID 12510059, 15713122, 16354680, 17579213, 17130464, 10858440 and 9 more
- Pde3b (phosphodiesterase 3B): S302 up; PMID 10417351, 8626720
- Tsc2 (TSC complex subunit 2): T1466 up; PMID 15001544, 15757502, 19209957, 20484410
- Akt1 (AKT serine/threonine kinase 1): S473 up; T308 up; PMID 15134438, 17303666, 11679435, 11978789, 11809761, 12529177 and 48 more
- P70618: T180 up; Y182 up
- Rps6kb1 (ribosomal protein S6 kinase B1): S434 up; S447 up; T444 up; T412 up; PMID 9632736, 12376318, 11679435, 12529177, 15774499, 11145615 and 14 more
- Creb1 (cAMP responsive element binding protein 1): S133 up; PMID 11907026, 12162494

Proteins with sites that go down (2):
- Ppp1r12a (protein phosphatase 1, regulatory subunit 12A): T697 down; PMID 11509551, 12086958
- Gys1 (glycogen synthase 1): S641 down; S645 down; S649 down; S653 down; S657 down; PMID 20185632, 22403789
